# acetazolamide-7461

Organism: Homo sapiens
Source: Harmonizome dataset CMAP Signatures of Differentially Expressed Genes for Small Molecules
Set type: small molecule perturbation
Association: gene-small molecule associations by differential expression of gene following small molecule perturbation
Measurement: gene expression by microarray

Increased expression (99):
CHRNA10 MC1R TIMP3 MAP4 ENTPD4 MED25 PLA2G4C CAPN9 CRYBG2 TREX1 NEK1 SLA RIN3 AMPD3 ENOX2 POLG FAM204A PODNL1 OXT FLJ11292 ADAM22 EGR1 TBX10 SLC8B1 ZXDB
SYT2 BEGAIN KBTBD11 KCTD2 DST SCAPER GSAP ARL15 HUS1 DOP1B KDELR3 LHX6 RUNX1 KLHL24 MARK4 CD80 CD8A BRF1 KCNJ15 SPAM1 SULT2A1 HGSNAT TLN2 KLF12 IBA57
SCRN3 ENPEP ZBED1 RAD54L2 LRFN3 TNFAIP2 STAB2 RALGPS1 ITGB3 PML MMP16 EPHA1 SRCAP ZNF747 CTRL SOX15 FLOT1 UTRN INKA2 SLC4A4 STC1 MASP2 RAD52 VASH2 CPNE7
NFKBIB OTUB2 PLXNB1 ACVR2B CCNK PSD4 AP1S2 MIR9-1HG PPIL2 STAT5B GRB10 NAAA PDK2 HLA-C TEF ALDH2 ZBTB44 MIIP AQP3 GJB3 DIS3 GPR37 C22orf46P KCNJ14

Decreased expression (99):
MAP3K1 SNHG20 DCAF13 SPIDR BAP1 TRAPPC14 ZNHIT2 ZNF276 ANO10 MAMLD1 ALDH1A3 CCDC25 CAPN15 SLC27A6 LSM14B CPAP RCOR3 WDR4 PLA2G15 IRF9 MAP1S MACIR METTL25B ADGRE5 GLI3
PER3 FKBP10 ZNF669 IFT81 MNS1 OR7E47P DNAL4 ENTPD7 NDUFAF7 FBXO5 CAMKMT AIRIM DHX8 TIMM22 GPR19 CDC42EP1 ULBP2 PRKD3 CDK3 RPAP1 HAUS6 ZKSCAN4 SEC61A2 LINC00339 ERN2
REPS2 ALKBH4 CLUHP3 GPR87 DSE RECQL4 BBS7 CLCN5 GDAP2 DENND1A MXD3 ZNF250 OSMR RFTN1 ALDOC ANKRD36 DDB1 AAAS CBR4 RAB3IL1 TSPYL2 TMEM132A SLC68A1 ERCC4 PRODH
EMSY CDC45 TPST1 ANXA1 H2AJ PYCR3 PARD6A GNA12 R3HCC1L ITPKC BCAS1 DDIT3 CCDC88C FAN1 TESK1 SKA1 TEDC2 ABCA5 DHX57 IL4R GINS4 CEP85 ANKZF1 PTK6
